Organism: Homo sapiens
Source: Enrichr library LINCS L1000 Chem Pert
Set type: genes differentially expressed after treatment with a drug or compound
Resource: https://clue.io/

Up-regulated or higher (25):
ACVR1, ADH5, AKT1, CDKN2D, DCK, EPS8, ERAL1, FAIM, FLJ42627, GHR, GRN, H2BC8, HNRNPL, IFT122, ITGB3, NKAPD1, NPBWR2, NR2F6, PLS1, PMPCA, PNLIPRP2, PTK2B, RARB, ST3GAL6, STIMATE

Down-regulated or lower (1):
- AMDHD2 (amidohydrolase domain containing 2)

Gene list: CPC006 A375 6H-arp 101-10.0
